# SIX6

Organism: Homo sapiens
Source: Harmonizome dataset CM4AI KOLF21J CRISPRi Gene Perturbation Atlas
Set type: gene perturbation
Association: gene-gene perturbation associations by differential expression of gene A following perturbation of gene B
Measurement: gene expression by RNA-seq

SIX homeobox 6. The protein encoded by this gene is a homeobox protein that is similar to the Drosophila 'sine oculis' gene product. This gene is found in a cluster of related genes on chromosome 14 and is thought to be involved in eye development. Defects in this gene are a cause of isolated microphthalmia with cataract type 2 (MCOPCT2). [provided by RefSeq, Jul 2008] (NCBI Entrez Gene Database, 4990)

Increased expression (213):
OR52H1, GSTM5, EDEM3, LRRC55, DSG3, TYRP1, GFAP, FOLR3, ADH1A, C19orf67, OR10A5, GRXCR2, RXFP2, IZUMO3, ALOX15, SPINK6, TSGA13, PON1, GPR151, ADGRG4, NCF1, MYOM2, FSCN2, ITIH3, PRR22,
TDO2, NWD2, KIAA1755, ALDH8A1, PRSS21, EBI3, R3HDML, CDRT15, RPEL1, GPHB5, OR51L1, CRX, CLEC5A, BFSP2, TAS2R13, BMP5, MYO1G, SPHK1, TSSK1B, ZC3H11C, CAPN3, KRT81, KRT80, FMOD, TMEM40,
ASB4, MIOX, GCSAM, ATP4B, ZNF726, GBP6, CPNE8-AS1, C20orf204, RHEX, H3C3, TEX13D, GSTT4, CCDC9B, H1-6, ALDOB, PARVG, BEST3, FAM3D, ACR, NRN1, CFHR5, TMPRSS11F, RHOXF2B, GOT1L1, LRRD1,
UCN, RLBP1, IZUMO4, PGLYRP1, CELA2A, FOXI2, ARHGEF38, ITK, IFIT2, PCDHA8, RAB44, ACTL10, CHRND, ABRA, MYF6, CRTAM, WFDC9, CALHM1, SPINK9, SLC6A12, CPA3, TRIM55, EMP2, BPIFB1, LCN9,
GLYATL3, KCNK9, AKR1B15, FOXE3, ERICH4, OTC, BTNL3, OR10R2, MCCD1, LMOD3, CCL19, RBBP8NL, CAPSL, SPTA1, POU4F1, OR8J1, KCNA1, GAS2L2, WNT2, TRIM7, CSF1R, PPP1R14C, CYP26B1, HOPX, SIRPG,
SLCO2B1, ITGB2, GSTA1, LHX5, GOLGA8S, ANKRD30B, ITLN1, PSORS1C1, MT1A, HHIPL2, COL22A1, TRPM5, CALML5, LONP2, LRRC38, MAGEA10, TTC34, ANXA8, PGPEP1L, ANGPTL6, KCNK15, FOXG1, ASCL5, TBC1D26, KRT15,
FBXO39, CIDEA, ITGBL1, DMBT1, MSX1, PRMT6, C8orf48, ANKRD61, FLACC1, IQCN, ARL6IP4, HPSE, HES1, GCNT7, SP3, CDCA7L, PRRC1, ATAD5, S1PR2, LGR6, KPNA7, FBXL17, BIRC2, AKAP14, DCST2,
BTBD2, MCRIP1, CCDC175, TMEM123, RAB38, FAM32A, FSIP1, PRAF2, SLC38A6, FHIP2B, APOL1, LAMP3, SLC47A2, PTPRJ, SLC35D2, ZFYVE26, PI4K2B, KLF8, DHRS4, DEDD, BBC3, EIF4E2, SCMH1, PLAC8L1, FBXO48,
IFITM1, ARMCX4, PSMG4, COX6C, RAB12, PLA2G4C, YARS1, MAPRE3, ZRANB2, PLSCR1, IMPA1, TUT1, PGF

Decreased expression (85):
SPINT3, CLDN5, IL12A, CATSPERT, CPED1, TECRL, TMEM229A, VTCN1, NOS3, AVP, AKR7L, FGF9, SPAG6, CD160, UCP3, AP2S1, UTS2, PCDHGB4, SPATA9, SPATA18, TTC9B, PLET1, RTL9, AANAT, NHLH1,
UNC13C, MAGIX, TMEM275, FN3KRP, ZNF774, MTARC1, SIGLEC10, CDH26, SH2B2, MYL12B, HDHD5, CHD1L, MAP4K2, BHLHA15, ETV7, TRIM17, RNASE1, IRX3, TENT5B, CSNK1G3, LCP1, ZNF816, MROH6, ALDH1L2, RPS2,
PTAFR, TRIM61, TRIM41, HS3ST4, CHMP7, ASIC2, TM4SF18, ZFAND5, MGME1, C11orf58, TNNI3K, EDN1, PCYOX1L, WDR74, VDR, MORC3, CAPN11, FAM181B, AFF4, CENPX, CARF, CCDC86, SPTLC3, PIK3C2G, ID1,
MARCKSL1, MTSS2, BRINP1, PCDH7, TXLNG, MRPS2, ACBD5, RNPS1, SLC52A3, ZSCAN21
